Set: PRKDC knockdown 96h HA1E
Species: Homo sapiens
Database: Enrichr library L1000 Kinase and GPCR Perturbations
Set type: genes differentially expressed after knockdown, knockout, mutation or overexpression of the named gene
Resource: https://clue.io/

Up-regulated or higher (300):
ABCD4, ABI3BP, ABL2, ADAM8, ADGRG3, AKIRIN2-AS1, ALK, ANKRD26, AP5Z1, APOBEC3F, ARHGAP1, ARMC9, ARSD, ATP6V0A1, ATP6V0D1, ATP6V1G2, B3GALT4, BAG6, BAZ2B, BBS9, BMPR2, BRAP, BRS3, BTRC, CACNA1G,
CACNA1I, CBLL1, CCDC144A, CCL1, CCN2, CCNJL, CCZ1, CD209, CDKL5, CDKN2D, CDX1, CEND1, CES1P1, CFAP410, CFAP74, CHRNA4, CHRNA6, CHST8, CLCN7, CNTN5, CPLANE2, CRCP, CSPP1, CUEDC1, CUL7,
DCAF4, DHX16, DNAJC4, DOCK6, DPP6, DPY19L1P1, DRD3, DTNA, EDA2R, EDN2, EEA1, ELOC, ERAP2, ERC1, ETV6, FABP2, FAM149B1, FAM163A, FAM174B, FAM66D, FAM76A, FBXL18, FBXL4, FBXO40, FBXW4P1,
FICD, FLJ11710, FOXO4, FRMD4A, FSHR, GAS8-AS1, GATAD1, GFRA2, GOLGB1, GOSR2, GP6, GPATCH4, GPR31, GPRASP3, GPSM3, GRTP1, GSTCD, GTF3C5, GUCA1B, HAND2, HCG4, HDLBP, HIVEP3, HOXA4, HOXB6,
HPS1, HRK, IDUA, IFNA21, IFNA7, IGH, IKZF4, IL22, IL23A, IL26, IL3RA, IL9, IQCE, IRGQ, ITPK1, JAK3, KCNG2, KCNJ9, KDM4C, KIZ, KLHL20, KMT2D, KRT19P2, KRT84, KXD1,
LHPP, LILRB5, LIMK1, LIN37, LINC01711, LINC01963, LINC02249, LOC100131510, LOC257152, LOC399904, LOC646934, LRCH1, LRFN3, LRRC37BP1, LRRTM4, LTBP4, MAGEA11, MAGEB3, MAP1A, MASP2, MAST1, MAST2, MAU2, MEGF8, METTL8,
MKRN3, MLLT10, MLXIP, MMP24, MTM1, MTRF1, MYH15, MYO5A, NAGLU, NCOR2, NCR2, NDUFB4, NEU2, NEURL1, NME6, NMT1, NOS1AP, NPR2, NUDT13, NXF2, OBSCN, OR7A17, OSBPL7, OTUB1, OVOL2,
PAOX, PARVB, PCBP1, PCYT1A, PCYT1B, PDE6A, PFN1, PGM5, PHF3, PIGL, PLCH1, PMS2P2, POLH, POLM, POLR2J4, POTEKP, PPARA, PPP1R3A, PPP4R4, PRAMEF12, PRKAB2, PRKAR1B, PRKDC, PRO2012, PRR14,
PSKH1, PSMD11, QPCTL, R3HDM1, RAB7A, RANBP10, RARS2, RASAL2, RBM19, RGS12, RGS6, RHBDL1, RLBP1, RMDN1, RMND5B, RNASEL, RNF185, RPL23AP53, RYR1, S1PR2, SATB2, SCRN3, SEMA4F, SEMA7A, SHH,
SLC2A11, SLC35A3, SLC48A1, SLC49A3, SLC6A2, SMARCAL1, SMG6, SMUG1, SNAPC3, SNTB2, SOX30, SP2, SPAG11B, SPATA6L, SPP1, ST6GALNAC4, SUPT5H, SYNJ2, TAOK2, TAS2R14, TASP1, TBX10, TCN2, TCTA, TECPR2,
THAP4, TLL2, TLX1, TLX2, TMEM131, TMEM151B, TMEM242, TMOD2, TNFRSF10C, TNFRSF4, TNFSF11, TNKS, TONSL, TOP3B, TP63, TPI1, TPSD1, TRBC2, TRIM48, TRIP11, TSC2, TSSK2, TTBK2, TUB, TUBA8,
USP29, USP6NL, VAC14, VPS41, VWA7, WDR59, WDTC1, XYLB, YIPF3, YY2, ZBED4, ZC4H2, ZFR2, ZMYM5, ZNF132, ZNF205-AS1, ZNF227, ZNF3, ZNF358, ZNF385D, ZNF471, ZNF576, ZNF79, ZSWIM8, ZZEF1

Down-regulated or lower (300):
ABCC8, ACKR2, ADAMTSL4, ADRB3, ADSS2, AKAP5, ALDOAP2, ANAPC10, ANAPC2, ANGEL2, ANGPT4, ANKMY2, ARHGEF17, ASIC3, ASMT, ATP4A, ATP6V0A2, ATP6V1D, AUNIP, AURKA, BCAN, BLMH, BMP2K, BRAF, BRF1,
BTBD7, BTK, C1orf159, CACNA1F, CADM3, CASP8AP2, CCDC134, CCDC87, CCN1, CCNE2, CCNK, CCR6, CCT8, CDC14A, CDC23, CDC25C, CDK11A, CDK13, CDKL2, CENPF, CENPO, CEP135, CEP72, CEP97, CHAF1A,
CHMP4A, CHRNB2, CLPP, CLPX, CNGB3, CPA4, CPLANE1, CPLX2, CREBBP, CROCC, CSNK1G3, CSPG5, CST8, CTDSPL, CTNNA3, CYP11A1, DCAF15, DCLK2, DHX35, DNAAF8, DNAH2, DONSON, DPH5, DRG1, E2F1,
EEF2KMT, EFNA5, EIF3J, ELP6, EMSY, ENTR1, ERBB3, ERCC4, ERCC6L, ERF, ERP44, EXD2, EXD3, EXOSC2, EYA3, FAAP100, FABP7, FAM174C, FAM193B, FANCA, FANCC, FBXL5, FEV, FFAR3, FGF23,
FGF6, FMR1, FRMD1, GABRR2, GGA3, GGPS1, GINS3, GIPR, GJA8, GLMN, GMCL1, GPR52, GRM8, GSN-AS1, H2AP, H2BC15, H3C3, HABP4, HACL2, HDAC3, HIF3A, HJURP, HMOX2, HNRNPU, HOXC8,
HSD17B10, HTR5A, IL27RA, ILF3, INTS14, INTS7, KAT8, KCNN1, KDM4D, KIF15, KIR3DX1, KIT, KREMEN2, KSR1, L2HGDH, LAMTOR5, LCMT2, LGALS13, LINC00339, LINC03124, LMO1, LOC100134713, LOC100294145, LOC441601, LRRC40,
LRRC8D, LY6G6E, MADCAM1, MADD, MAGEC2, MAGOH2P, MAP3K20, MAP7D3, MCM9, MED8, METTL4, MFAP3, MIOS, MIR600HG, MRM1, MTMR8, MXD3, NCBP1, NDUFA9, NECTIN1, NEK2, NKX6-1, NOCT, NPY6RP, NR4A1,
NRXN3, NTF3, NUBP1, NUP88, OBP2A, ONECUT1, ONECUT2, OPRM1, OR1A1, OR2H2, OR52A1, ORC6, OTUD7B, PACC1, PAM16, PARN, PATZ1, PAX5, PDCL, PGP, PHF2, PIK3C3, PLA2G3, PLEKHA2, PLK4,
PNLIP, PNLIPRP1, POLD3, POLR3K, POLRMT, POU3F1, PPIAL4A, PREX2, PRKAG2, PRX, PSMD5, QRICH1, QSER1, RAD51, RAD54L, RANBP1, RBL1, RBPJL, RECQL4, REG1CP, RFWD3, RGR, RIF1, RINT1, RMI1,
RNF138, RNF8, ROS1, RPL5, RPL7A, RPS29, RPS3A, RPUSD2, RRP1, RUNX2, SAP30L, SCN5A, SENP3, SETDB1, SFT2D2, SKP2, SLC25A17, SLC5A7, SLC66A1, SLC6A5, SLFN12, SMIM7, SMPD2, SNX29, SPG21,
SRSF5, STK11, STK38, SVEP1, SYDE1, TAAR3P, TAAR5, TAF6L, TAP2, TAS2R7, TBCE, TBX6, TCP10L, TEDAR, TESMIN, TEX13B, TFAP4, THG1L, TIMELESS, TMEM186, TMEM209, TNK1, TRAIP, TRBV10-2, TRIB3,
TRIM14, TRIM62, TRMO, TSPY1, TTLL12, UBA3, UBE3A, ULBP1, URB2, USP16, USP46, VAV1, VIM, WDHD1, ZBTB39, ZCCHC10, ZIC4, ZNF16, ZNF197, ZNF277, ZNF286A, ZNF614, ZNF639, ZSCAN12, ZSCAN32
